Gene list: MS4A15
Species: Homo sapiens
Database: Harmonizome dataset LINCS L1000 CMAP CRISPR Knockout Consensus Signatures
Description: membrane spanning 4-domains A15 (NCBI Entrez Gene Database, 219995)
Link: https://ncbi.nlm.nih.gov/gene/219995
Set type: gene perturbation
Association: gene-gene associations by differential expression of gene A following perturbation of gene B
Measurement: gene expression by L1000 assay

Increased expression (250):
PRDX2 RPS4Y1 CDCA4 CDC20 NUCKS1 NUSAP1 POLE2 DLGAP5 HBB NTS INSIG1 RAD23B BIRC5 TRMT5 KIF20A RRAGA BMP4 PBX1 NEK2 OIP5 SLC37A4 HMGB1 HMGB2 RPA3 LBR
DHFR CCNA2 SLC6A8 PTTG1 KIF15 HMMR DCK TMEM38B PCP4 PRIM1 DHRS3 CDKN1B OLFM1 MAD2L1 HADHA CCNF CAPZB DCXR GINS1 RMI1 SLC2A4RG SUB1 BEX1 ELOVL6 NR2F1
KLHL23 XPO7 ALDOC TSPAN7 LGALS13 CHEK2 CDK1 PDIA3 GATM LMNB1 SELENOP SORL1 NMU NDN RNASEH2A CDH3 FAM3C GINS2 PRKDC ESD BUB1 CD200 TMT1A ASPM NES
MCOLN1 RBM3 B3GNT1 LTA4H DEK NCAPD3 RFC5 ASF1B ASH2L IKBKE SMC2 TMSB15A MMP12 LARS1 SALL2 PCSK1 ALDH1A2 BCL11A ASF1A PIMREG ANXA6 HMGB3 SKIC8 STMN1 PTPRZ1
LSM2 ANP32E DLK1 HILPDA AKAP7 GSTA4 ADH5 KIF4A ZBED8 FANCL TOP2A IMPA2 RACGAP1 ITGB3BP CDKN3 TNFSF13B CTNNAL1 ANKS1B SORD HMGN2 ICMT KIF11 FGFR3 LIG1 EIF1AY
CPOX MCM2 SPC25 DUT SAP30 SMARCA1 PRC1 ITGAE POLE3 IL13RA2 CAAP1 TRMT2B SCD RLIG1 EPAS1 HPF1 EIF4E SRSF1 PSMD10 GNG4 TUBB2A NEIL3 FBXO5 ANP32A IARS2
CPVL KDM5D CD302 CENPF GLB1 GGH AKR7A2 SNRPA NDC80 NUP37 TPX2 GANAB GCA MAT2B CDCA3 CCNB2 PRUNE1 TK1 SUZ12 MAGT1 UNG MAOA RBBP4 CPE RPS5
HDAC6 SYPL1 KIF18B NUDT21 ADRA2A PLN PRPF4 PRPS1 CETN2 CBR4 TXNIP ERLIN2 RFC3 TMEM106B AMD1 TAF15 CD2 SET HAUS4 THYN1 NCAPH NELL2 SEC23A ARPC5 NRN1
FOXM1 PPA2 ACAT2 SKP2 CA9 GEMIN2 MCM6 RCN2 ADCY3 GET1 COLEC12 FAR2 YEATS4 SLC47A1 PLPBP SRC SNCA PSMA2 SAXO6 ACTL6A VRK1 NETO2 FABP1 TMBIM4 BRCA1
ANP32B KCNN2 NREP GALNT12 APPL1 PRPF19 NCAPD2 CYP26A1 SLC27A2 ZNF318 PER3 GYPC ADD3 RBMX DLST ARL6IP1 ABHD10 C1orf174 FANCI TAL1 USP1 HMGN4 IFT52 LOC730101 NCAPG2

Decreased expression (249):
IFI27, MX1, MVP, CDKN1A, ISG15, HMOX1, HSPA1A, KRT7, PLAAT3, CRYAB, KRT14, SCGB2A2, IFI6, H2BC12, FHL2, ATF3, SCGB2A1, IFIT1, H2AC6, GPRC5A, MGLL, GADD45A, H2BC5, MIR22HG, IRF7,
KRT23, POLDIP2, PRSS23, MYOF, SCGB1D2, SGK1, DNAJB2, CTSD, RND3, AREG, TNFRSF10B, APOD, IFI44, IFI44L, TM4SF1, AKAP8, SIK1, IFIT3, IER5, HSPB8, ECM1, CLTB, TNFRSF12A, MLPH, MX2,
SPINK1, CHAC1, PLK2, SERPINB2, PPP1R15A, SLC38A1, KRT17, ISG20, TUFT1, STAT1, EMP1, TAP1, KLK5, RHOD, UBE2L6, TIPARP, TFF1, CEBPB, TRIM22, PMAIP1, NRCAM, XIC, FLRT3, BIK, OXTR,
KLK11, HSPA6, TNNT1, RAB11FIP1, AMIGO2, HSPB1, GPNMB, GAREM1, AMOTL2, PERP, EPHA2, S100A11, IFI35, GAB2, HTRA1, REXO2, TIMM22, TMPRSS4, SLC20A1, FADS3, MT1X, MITF, BCL3, UCP2, SLC67A1,
AMDHD2, TFPI2, MT1M, DDX21, KLF4, ADAMTS1, CKM, IL32, FABP4, NT5E, DSP, TICAM1, NEU1, FTH1, CFB, CSRP1, TAX1BP3, NNMT, CYB5R1, LGALS3BP, TYMP, LRPAP1, MYO6, TNNC1, CCND3,
CCN2, DKK1, SIRPA, TIMP1, CXCL2, CTSA, MMP7, CLIC5, ZFP36, SP100, NUDT9, GLRX, H1-2, SCUBE2, SPATS2L, OAS3, KRT8, AGAP1, PODXL, MYC, WWC1, IRF9, CD55, LIF, RPS27L,
SLPI, KRT18, SERPINB8, SP110, PHLDA2, KIF13B, PARP12, KLK10, AZGP1, CXCL8, ALDH3B1, HSPH1, ACSL1, ATP6V1D, SLC31A2, RRAGC, PLEKHM1, ELF4, SLC12A2, KLF6, PTK2B, TCIRG1, MYRF, DOCK9, MAP7D1,
RABEP2, TPM1, TENT5A, IGF1R, TUBA4A, BTG2, DUSP5, INPP4B, ZMAT3, VEGFC, TAGLN, RRAD, MT1G, EGR1, NPC1, LGALS4, HERC6, NEAT1, SOX9, EPS8L2, INHBB, OAS1, MICAL2, SERPINE1, COL1A1,
MMP1, SEMA3C, IRS2, NPAS2, NEDD9, ADAMTS5, GJA1, FNDC3B, DNAJC2, ANXA3, BRD4, MFAP5, CDV3, RALA, RGCC, TFF3, INHBA, AACS, PTPRE, HBEGF, LY6E, FOSB, RGS16, CEACAM1, PSCA,
MLLT11, TSC22D2, FAM50A, H2BC21, CAPN2, COL5A2, FSTL3, TBC1D8, IGF2R, SNAI2, GAPDH, GDF15, MAP1LC3B, LMNA, CST1, VAMP8, SAMD9, CX3CR1, TM9SF3, SOX4, THBS3, S100P, PLK3, PIEZO2
